Organism: Homo sapiens
Source: Enrichr library LINCS L1000 Chem Pert
Set type: genes differentially expressed after treatment with a drug or compound
Resource: https://clue.io/

Up-regulated or higher (110):
- VAT1 (vesicle amine transport 1)
- SLC35E2B (solute carrier family 35 member E2B)
- IGBP1 (immunoglobulin binding protein 1)
- CDK19 (cyclin dependent kinase 19)
- MGAT4B (alpha-1,3-mannosyl-glycoprotein 4-beta-N-acetylglucosaminyltransferase B)
- CDH11 (cadherin 11)
- CAMLG (calcium modulating ligand)
- TCEA2 (transcription elongation factor A2)
- LTA4H (leukotriene A4 hydrolase)
- PLAAT4 (phospholipase A and acyltransferase 4)
- TNFSF10 (TNF superfamily member 10)
- FCGRT (Fc gamma receptor and transporter)
- STX1A (syntaxin 1A)
- HSD17B2 (hydroxysteroid 17-beta dehydrogenase 2)
- SERPINA1 (serpin family A member 1)
- HMGA1 (high mobility group AT-hook 1)
- PGLS (6-phosphogluconolactonase)
- NOP53 (NOP53 ribosome biogenesis factor)
- HES1 (hes family bHLH transcription factor 1)
- HMGA2 (high mobility group AT-hook 2)
- RAPGEF5 (Rap guanine nucleotide exchange factor 5)
- N4BP2L1 (NEDD4 binding protein 2 like 1)
- ITPR3 (inositol 1,4,5-trisphosphate receptor type 3)
- DPP4 (dipeptidyl peptidase 4)
- HEBP1 (heme binding protein 1)
- TXNIP (thioredoxin interacting protein)
- HECA (HECA ribonucleoprotein granule regulator)
- PCSK1 (proprotein convertase subtilisin/kexin type 1)
- ITGB4 (integrin subunit beta 4)
- SYNE2 (spectrin repeat containing nuclear envelope protein 2)
- BGN (biglycan)
- RPS6KA5 (ribosomal protein S6 kinase A5)
- GPX4 (glutathione peroxidase 4)
- HBP1 (HMG-box transcription factor 1)
- YPEL1 (yippee like 1)
- MTMR11 (myotubularin related protein 11)
- DUSP4 (dual specificity phosphatase 4)
- RB1CC1 (RB1 inducible coiled-coil 1)
- CHI3L1 (chitinase 3 like 1)
- GUSB (glucuronidase beta)
- ACAA2 (acetyl-CoA acyltransferase 2)
- AKR7A3 (aldo-keto reductase family 7 member A3)
- LETMD1 (LETM1 domain containing 1)
- RSRP1 (arginine and serine rich protein 1)
- CYTH1 (cytohesin 1)
- IKBKB (inhibitor of nuclear factor kappa B kinase subunit beta)
- ETV1 (ETS variant transcription factor 1)
- ARL4C (ARF like GTPase 4C)
- SLC25A6 (solute carrier family 25 member 6)
- KLHDC2 (kelch domain containing 2)
- FCGBP (Fc gamma binding protein)
- CLEC2B (C-type lectin domain family 2 member B)
- TRIB2 (tribbles pseudokinase 2)
- ANXA1 (annexin A1)
- HSD17B11 (hydroxysteroid 17-beta dehydrogenase 11)
- GATA3 (GATA binding protein 3)
- GCC2 (GRIP and coiled-coil domain containing 2)
- BPTF (bromodomain PHD finger transcription factor)
- SPSB3 (splA/ryanodine receptor domain and SOCS box containing 3)
- KCNJ2 (potassium inwardly rectifying channel subfamily J member 2)
- QARS
- FEZ1 (fasciculation and elongation protein zeta 1)
- ANGPTL2 (angiopoietin like 2)
- HAUS4 (HAUS augmin like complex subunit 4)
- MFAP2 (microfibril associated protein 2)
- CPB1 (carboxypeptidase B1)
- MAFF (MAF bZIP transcription factor F)
- SPRY2 (sprouty RTK signaling antagonist 2)
- SULF1 (sulfatase 1)
- EIF3D (eukaryotic translation initiation factor 3 subunit D)
- TRD (T cell receptor delta locus)
- C14orf132 (chromosome 14 open reading frame 132)
- MDK (midkine)
- CLC (Charcot-Leyden crystal galectin)
- SWAP70 (switching B cell complex subunit SWAP70)
- CAMK2N1 (calcium/calmodulin dependent protein kinase II inhibitor 1)
- LXN (latexin)
- NELL2 (neural EGFL like 2)
- LGALS4 (galectin 4)
- DHRS3 (dehydrogenase/reductase 3)
- HIP1R (huntingtin interacting protein 1 related)
- FOXN3 (forkhead box N3)
- MAP2K5 (mitogen-activated protein kinase kinase 5)
- ABHD6 (abhydrolase domain containing 6, acylglycerol lipase)
- ATP9A (ATPase phospholipid transporting 9A)
- RTN2 (reticulon 2)
- CDKN1A (cyclin dependent kinase inhibitor 1A)
- TM4SF4 (transmembrane 4 L six family member 4)
- WDR13 (WD repeat domain 13)
- IFITM1 (interferon induced transmembrane protein 1)
- IRS2 (insulin receptor substrate 2)
- TRIM22 (tripartite motif containing 22)
- SOX4 (SRY-box transcription factor 4)
- SLC6A15 (solute carrier family 6 member 15)
- SPINK1 (serine peptidase inhibitor Kazal type 1)
- PLPP2 (phospholipid phosphatase 2)
- DUSP6 (dual specificity phosphatase 6)
- UXT (ubiquitously expressed prefoldin like chaperone)
- GSDMB (gasdermin B)
- TPP1 (tripeptidyl peptidase 1)
- H2AC25 (H2A clustered histone 25)
- WEE1 (WEE1 G2 checkpoint kinase)
- ETHE1 (ETHE1 persulfide dioxygenase)
- EIF3H (eukaryotic translation initiation factor 3 subunit H)
- CA2 (carbonic anhydrase 2)
- GPR37 (G protein-coupled receptor 37)
- CXADR (CXADR cell adhesion molecule)
- APOC1 (apolipoprotein C1)
- ZNF277 (zinc finger protein 277)
- MMP2 (matrix metallopeptidase 2)

Down-regulated or lower (113):
ACOT9, ACSL1, ACSL3, AK4, ANXA6, ARF4, AURKA, BAG2, BNIP3, CALB1, CAV1, CCL2, CCL20, CD59, CDK2AP1, CETN2, CFLAR, CRELD2, CRYAB, CXCL1, CXCL8, CYB5A, DBI, DDIT4, DEFB1,
DHCR24, DHCR7, EGF, EGLN1, ENO1, FABP5, FKBP14, FOLR1, GPRC5A, GYG1, HMGCS1, HSP90B1, HSPA5, HSPB8, IARS1, ICAM1, IDI1, IGFBP3, INSIG1, IRF4, JMJD6, KDELR2, KDELR3, KRT10, KRT13,
KRT4, L1CAM, LDLR, LOC100505650, LOX, LRRC59, MAGEA3, MAGEA6, ME1, MOK, MSMO1, NAT1, NFKBIA, NME1, NPR3, P4HA1, P4HA2, PALLD, PAX8, PCOLCE2, PDIA3, PDIA6, PFKFB3, PFKP, PGAM1,
PGK1, PHGDH, PKM, PLOD2, POLE3, PRDX4, PRPF4, PYCR1, RCAN1, RHCG, RIOX2, RRP15, RRS1, S100A2, SCARB1, SCD, SEC24D, SELENOT, SERP1, SLC16A3, SLC2A1, SLC39A14, SLC7A5, SLPI, SQLE,
SRM, SRPRB, SSR1, SYNCRIP, TFRC, TIMM17A, TMED9, TPM4, TSLIG3A, UAP1, UGCG, VDAC1, XBP1

Gene list: LJP006 HA1E 24H-GSK-2126458-1.11
